# Genes With Both An Increase And Decrease Of EZH2 Binding In Their Promoter Regions In Corpus Callosum Of BN Vs WT Mice PMID31015293

Organism: Mus musculus
Source: Enrichr library HDSigDB Mouse 2021
Set type: gene signatures collected for Huntington's disease research
Resource: https://www.hdinhd.org/

Genes (20):
- Ano2 (anoctamin 2)
- Card11 (caspase recruitment domain family, member 11)
- Dcdc2c (doublecortin domain containing 2C)
- Efcab6 (EF-hand calcium binding domain 6)
- Hapln3 (hyaluronan and proteoglycan link protein 3)
- Ighv1-63 (immunoglobulin heavy variable 1-63)
- Il13 (interleukin 13)
- Mgat5b (mannoside acetylglucosaminyltransferase 5, isoenzyme B)
- Mroh2a (maestro heat-like repeat family member 2A)
- Myo6 (myosin VI)
- Nes (nestin)
- P4ha3 (procollagen-proline, 2-oxoglutarate 4-dioxygenase (proline 4-hydroxylase), alpha polypeptide III)
- Pcnx2 (pecanex homolog 2)
- Plk5 (polo like kinase 5)
- Sfi1 (Sfi1 homolog, spindle assembly associated (yeast))
- Slc4a1 (solute carrier family 4 (anion exchanger), member 1)
- Slc7a1 (solute carrier family 7 (cationic amino acid transporter, y+ system), member 1)
- Sp140 (Sp140 nuclear body protein)
- Taok3 (TAO kinase 3)
- Tnrc18 (trinucleotide repeat containing 18)

Study: PMID:31015293
